Organism: Homo sapiens
Source: Enrichr library RummaGEO DrugPerturbations 2025
Set type: genes differentially expressed after treatment with a drug or compound
Resource: https://rummageo.com/

Up-regulated or higher (803):
AAK1 ABAT ABCC3 ABCD1 ABHD12 ABHD15 ABHD4 ABRAXAS2 ACBD3 ACD ACSF2 ACSL5 ACVRL1 ADGRE2 ADGRE5 ADGRF4 ADI1 ADNP ADRM1 AFTPH AHNAK AIF1 AIM2 AKR1C1 AKR1C2
AKR1C3 ALG1 ALG12 ALG2 ALOX5AP AMHR2 AMIGO2 AMPD2 ANK3 ANKHD1 ANKRD33 ANXA5 ANXA9 AP1G1 APOBR APOL3 APPBP2 ARAP3 ARFGAP3 ARHGAP21 ARHGAP25 ARHGAP26 ARHGEF18 ARHGEF40 ARHGEF6
ARID5A ARL11 ARL16 ARMCX3 ASB6 ASPH ASXL2 ATG101 ATM ATP6V0A2 ATP6V0B ATP6V1C1 AVPI1 B3GNT8 B3GNT9 BAD BAG3 BAIAP2 BATF2 BBS9 BCDIN3D BCL11B BCL9L BET1L BHLHE40
BIN1 BIRC6 BLOC1S3 BMF BRPF3 BTBD7 BTN3A2 C11orf24 C12orf57 C1D C1S C3AR1 C6orf47 C6orf62 C6orf89 CA12 CABLES2 CALB1 CALHM3 CALR CAPN2 CARD6 CASC3 CASP5 CASP8
CASTOR2 CAVIN2 CCDC116 CCDC163 CCDC186 CCDC28B CCL2 CCNYL1 CCR7 CCRL2 CD22 CD276 CD52 CD53 CD68 CD82 CDCP1 CDR2L CEACAM19 CEP350 CERCAM CES1 CFAP70 CFLAR CHD8
CHKA CHPF2 CLEC1B CLINT1 CLIP1 CLIP2 CLN3 CLPTM1L CLSTN1 CLU CMTM1 CNPY2 COL6A3 COPB1 COPB2 COPG1 CPPED1 CPTP CREB3L1 CREB3L3 CREB3L4 CREB5 CREM CSF1 CSF3R
CSRNP2 CTNS CTSA CTSD CTSL CUTC CXCL8 CYB561 CYREN CYRIA DAPK3 DAXX DCLRE1C DCUN1D3 DDR1 DDX20 DDX23 DDX3X DEDD2 DERL2 DIS3 DMTN DNAAF19 DNAJA4 DNAJB11
DNAJB2 DNAJB4 DNAJB5 DNAJC25 DNTTIP2 DOK2 DOK4 DPF2 DPP9 DRC7 DUSP13A DUSP3 DUSP5 DVL3 ECM1 ECSCR EFCAB14 EFHB EGFL7 EHD2 EIF2AK3 EIF2B4 EIF4E2 EIF5 EPB41L1
EPHX1 ETV3 EVI2B FAHD1 FAM114A1 FAM13B FAM50A FAM8A1 FASTKD5 FBN2 FBXL18 FBXO30 FBXO33 FBXO38 FCGR1A FCRLA FEM1C FERMT3 FILIP1L FKRP FLNA FLNC FLOT1 FNDC4 FNIP1
FOLR2 FOSL1 FOSL2 FTH1 FTL FTSJ3 FYB1 FYRD1 GABARAPL1 GALK2 GBGT1 GBP2 GCLC GCLM GEMIN6 GGCX GIT2 GLIPR1 GLRX GMFG GNL3 GNPDA1 GOLGA3 GOLGA8B GOLGB1
GORASP2 GOSR2 GPANK1 GPAT3 GPATCH3 GPC1 GPNMB GPSM3 GPX7 GRIN2D GSN GSTM3 HBD HBP1 HCFC1 HCLS1 HEXB HEXIM2 HGD HIPK3 HIPK4 HLA-E HM13 HMGXB3 HMOX1
HNMT HNRNPC HPS5 HRC HSCB HSD17B4 HSP90B1 HSPA1A HSPA1B HSPA5 HSPB8 HSPH1 HTATIP2 HVCN1 HYAL3 ICAM2 IDS IER3 IER5 IER5L IFI16 IFI27L2 IFITM10 IFT20 IGBP1C
IKBKE IL18RAP IL1A IL9R INPP5D INPP5K INTS4 IP6K1 IQCE IRAG1 IRF2 IRF7 IST1 ITPKC JADE2 JMJD6 KAZALD1 KCNAB2 KCNE3 KCNN4 KDELR3 KDM5A KIFC3 KLC4 KLHL21
KLHL22 KLHL24 KLHL4 KRT18 KRT19 KRT4 KRT8 LAMB3 LAMC1 LAPTM5 LASP1 LDLR LDLRAP1 LEMD2 LGALS3BP LPAR5 LPCAT1 LPXN LRP10 LRRC25 LRRC41 LRRC4B LSG1 LUZP1 LYSMD3
LYVE1 MACF1 MAGED2 MAGEH1 MAGIX MANF MAP3K11 MAP3K2 MAPK8IP2 MARCHF7 MARVELD1 MAST2 MBOAT7 MCAM MCM3AP MCM5 MCOLN1 MCPH1 MED18 MED29 MEIS3 MEPCE METAP1 METTL1 MFAP3
MGA MILR1 MINAR1 MIS12 MKLN1 MLKL MLLT11 MOB3C MOGAT1 MORF4L2 MPHOSPH10 MPZ MRPL52 MS4A2 MS4A3 MS4A6A MSRB1 MTCH1 MTFR1L MTMR14 MTMR4 MTRF1L MTX1 MVP MXD4
MYNN MYOM1 NAPG NAT8 NBPF14 NBPF20 NBPF4 NCF2 NCKAP5L NCR3 NDRG1 NDRG2 NDUFV3 NEFH NES NFE2L3 NFIL3 NFKBIA NFKBIE NFX1 NHLRC4 NIBAN2 NINJ2 NKAIN2 NLRP5
NMNAT1 NOTCH1 NPL NPLOC4 NQO1 NR1H3 NRBP1 NRIP3 NSFL1C NTRK1 NUB1 NUMBL NUPR1 NYAP1 NYNRIN ODAD2 OLFM2 OPA3 OPTN OR8G5 ORAI2 ORMDL3 OSBPL2 OSER1 OSGEPL1
OSGIN1 OTUD1 OTULIN P2RX7 P4HA2 PANX3 PARP4 PATL1 PDIA3 PDIA4 PDP2 PDXDC1 PEAR1 PELI3 PEX6 PGF PGM3 PHACTR1 PHLDA1 PHRF1 PHTF1 PI16 PI4K2A PI4KB PIAS1
PIK3CG PIM2 PIP4K2C PITPNM1 PJA2 PKDREJ PKM PLB1 PLEKHA4 PLEKHB1 PLEKHM1 PLEKHO1 PLEKHO2 PLIN2 PLPP2 PLPP3 PLPPR2 PLXND1 PNRC1 POLD4 POMZP3 PPARA PPP1R18 PPP2R2D PRDM10
PRDM4 PRICKLE1 PRKCB PRMT2 PROC PRPF38A PRR14L PTGDR2 PTPN1 PTPN6 PTPRJ PTRH2 PXDN RAB13 RAB33A RABAC1 RABGEF1 RAET1G RAPGEF2 RAPGEF3 RARG RARS1 RASA3 RASA4 RASGRP4
RAX RBM22 RBM23 RCN3 RELA RENBP RER1 RETREG2 REXO2 RFPL4A RFPL4B RHBDD2 RICTOR RINL RINT1 RIPK1 RLF RNASEL RNASET2 RNF103 RNF113A RNF145 RNF185 RNF213 RNF25
ROPN1L RRAS RSBN1L RTL1 RUFY1 RUNDC1 S100A10 S100A13 S100Z S1PR1 SAFB SAMD8 SAT2 SCO2 SCRN1 SDF2 SDF2L1 SEC11C SEC13 SEC22A SEC23IP SEC24A SEC24C SEC24D SEC31A
SEC61G SELENOM SELENOS SELPLG SENP5 SERPINE1 SETX SF3B4 SGK1 SH3BGRL3 SH3BP5L SH3GLB1 SH3TC1 SHC1 SHISA4 SHLD1 SIGLEC6 SIGLEC9 SLC13A3 SLC16A5 SLC17A5 SLC17A7 SLC17A8 SLC20A1 SLC22A11
SLC25A44 SLC2A12 SLC30A7 SLC33A1 SLC35A2 SLC35B1 SLC38A12 SLC38A3 SLC38A7 SLC39A7 SLC3A2 SLC41A2 SLC45A3 SLC46A1 SLC48A1 SLC4A1AP SLC50A1 SLC5A11 SLC61A1 SLC66A1 SLC6A12 SLC6A16 SLC6A6 SLC7A6OS SLCO2B1
SLFN14 SMCR8 SMG8 SNX19 SNX21 SNX29 SNX33 SOCS5 SON SORCS1 SPAG9 SPAM1 SPEF2 SPHK1 SPI1 SPINT1 SPMIP9 SPNS1 SPTBN4 SPTY2D1 SQSTM1 SRC SRD5A2 SRGN SRP68
SRRM5 SSH1 STAC3 STK38 STX3 STX5 STXBP3 SULT1A1 SYNJ2 SYNRG SYT3 TAB1 TAF13 TAF7 TAMALIN TANGO2 TAPBP TBC1D10A TBC1D15 TBCC TBL2 TCEAL7 TCEAL9 TCN1 TCTA
TDRD7 TENT5B TERF2 TESPA1 TEX19 TFE3 TGFB1 TGM4 TIMM10B TIMM29 TIMP1 TIMP4 TLR6 TM4SF19 TMED9 TMEM102 TMEM127 TMEM156 TMEM158 TMEM208 TMEM214 TMEM243 TMEM263 TMEM39A TMEM87A
TMEM87B TMF1 TNFRSF10D TNIP2 TNNI3 TNS2 TNXB TOM1 TP53BP1 TP53INP1 TPRX2 TRAF6 TRAFD1 TRAM1 TRAM2 TRAPPC10 TRIM27 TRIM38 TRIM55 TRIM56 TRIM8 TRIP11 TRIP4 TRPV2 TSSC4
TTC17 TTC3 TTC39A TTYH2 TTYH3 TUBA4A TUBB2A TULP3 TXNDC15 U2AF1 UBA3 UBE2O UBE2Z UBFD1 UBN1 UBN2 UFD1 UNK UPP1 USP11 UTP3 VAMP8 VASN VCX3B VDAC2
VDR VEZF1 VMA12 VPS11 VPS53 VSIR VWA5A VWA7 WASHC2A WASHC2C WBP1L WDR26 WDR53 WHAMM XBP1 XKR3 XRN1 YIPF3 YPEL3 YTHDF3 YY1AP1 ZBED8L ZBTB38 ZBTB49 ZBTB7A
ZC2HC1C ZC3HAV1 ZCCHC10 ZER1 ZFX ZFYVE1 ZFYVE16 ZFYVE26 ZKSCAN4 ZNF143 ZNF165 ZNF280A ZNF281 ZNF292 ZNF3 ZNF366 ZNF385A ZNF398 ZNF526 ZNF622 ZNF629 ZNF668 ZNF746 ZNF800 ZNRD2
ZSCAN5A ZSWIM7 ZYX

Down-regulated or lower (416):
MTHFD2L, ATF7IP2, NEK3, IGF2BP2, SMC6, INCENP, PNPO, C10orf95, DDIT4, VARS1, DHRS11, XPO5, E2F3, BCL7A, ABHD14B, MYO9A, DAZAP1, CHAC1, LSM8, FRA10AC1, SMIM19, ADAMTS3, MTHFD1L, SESTD1, GOLIM4,
FAM184A, MAML2, FOXP1, THAP6, ELAC1, CDK6, PKP4, SH2D1B, FGFR4, NOX5, ERN1, AP3M2, NFATC2, SOX5, H3C7, DNAJC19, EPB41L2, XPO1, MYCL, FAM185A, ECE1, HYKK, ARFRP1, GDA, RBP5,
KMT5A, STAT5A, SMC3, NUP210, PICALM, SPRED2, MEX3B, ZNF30, MTHFR, SCGB2B2, MNX1, RAB27A, SEPTIN1, ATPSCKMT, BLTP3A, SARS2, THEMIS2, PCYT2, TUBE1, HNRNPD, VSIG2, JAK2, NSMCE4A, COLGALT2, CLN6,
SMC4, ZEB1, POLA1, RPIA, ROBO2, LARP1, TCP11L1, TBCD, TTC21B, ARHGEF12, SCAI, CYB5R5, ADGRV1, NCAPD2, FBXO3, SLAIN1, GRB10, AGTPBP1, MAP3K4, ATG2B, SP2, NIBAN1, NAT10, KIF23, SYT10,
VHL, RDM1, TCEAL6, CNKSR3, TAF1, KIAA0586, SLC30A10, SLC2A4RG, MMS19, PON2, TXNIP, EXOSC8, GADD45A, NCALD, AMMECR1, TMEM161A, MRRF, YBX3, RCC2, AQP10, CENPF, PCYOX1L, CDCA8, HLCS, PYCR2,
MRPS9, ST6GALNAC1, RUMY4, CDC7, GTPBP6, CMTM4, MAP3K5, SH3KBP1, CDC42BPA, PGAP3, LTBP1, PLCD1, ICA1, NUP62CL, SCLY, IQGAP2, PREPL, KLHDC4, GPR63, LVRN, ADD2, MICOS10-NBL1, WDR35, CAMKMT, RBFA,
NCAPD3, SNX5, SPMAP2, DEPDC4, EZH2, GUF1, MVD, THOP1, PTPDC1, THOC1, ELFN1, CRYBG2, SERPINI1, CYP4A11, MYO18A, PFAS, FUS, LSM11, EEF1E1, ERFE, TLE1, OSBPL3, EPHX2, AGO2, SERF1A,
TPX2, PALS2, PKLR, NUDT8, SART3, KIF2A, ADM2, SVEP1, ZFP69B, SKA1, MATK, IPO4, GFPT1, DNMT3B, ZFAND1, OGDHL, ANKRD11, NUDT16, RUMY1, NFKB1, MND1, IMMP1L, MYO16, NFIA, SMPDL3B,
CEP164, C5orf34, NCR3LG1, TOP2B, H2BC4, GLYAT, FAM120A, COX20, ZMYND8, TEAD1, KIF9, RUMY2, ZWINT, SPTB, H2BC17, CHD7, VWA8, ARHGAP11B, KIF15, SYNGAP1, NDUFA10, ARRDC4, KLF10, PCSK9, RASGRP1,
CNTRL, CEP83, SLIT2, PRKX, POU4F1, MAST4, FAM178B, LRRC8D, ZNF681, SCN4A, PRKDC, LYRM9, CENPE, ARHGAP11A, NOC2L, FANCE, LMLN, HEATR1, AARSD1, ASPNAT, BBS5, BMX, ARHGAP22, PPM1E, PFKFB2,
STC2, SEC14L3, NFYB, PIH1D1, CDCA7, INVS, CNRIP1, IMMP2L, LETM1, RGS3, USP13, SNRPA, SH2D3A, DNA2, HMGN5, KDM4A, IGSF3, ZNF711, CARS1, NT5C, LRRC57, KCNJ11, ACLY, CKAP5, LRP6,
P2RY1, IGSF8, SYNCRIP, DOP1A, CALCA, ARHGAP8, TCHP, LARGE2, HMGB2, TTC39B, PCK2, TBC1D14, MXI1, MNS1, GPCPD1, LONRF2, TRIM14, NHLRC2, TMEM63B, SLC25A12, CHURC1-FNTB, ZNF609, PPCDC, SEPSECS, DCBLD2,
CEP120, RNF123, TKFC, TMTC4, ZNF107, CETN3, GXYLT1, HMGB3, B3GALT9, STAT5B, TADA2A, AREG, MCCC2, ULBP1, MYO3B, SFMBT2, LMNB1, CCDC169-SOHLH2, MFSD2B, DNAJC6, MYO1D, H2BC21, LMO2, TDRKH, ZNF738,
PUM3, TOP2A, ESPL1, PROM1, MICAL2, LEPROT, SESN2, H2AC11, MYH10, ALDH5A1, STX17, SLC37A4, RWDD3, SENP7, MVK, IARS1, DOCK7, MICOS10, MAGI3, TAF15, LEF1, MTO1, TMEM268, NRM, MRE11,
HECW2, DHRS2, SMG9, FGFR3, PSMG4, INTS9, KIT, HOXB9, GCSH, VWDE, KRT3, FBXO31, NDUFV1, NR6A1, SPAG6, PSRC1, NLRP6, MTHFSD, NDUFB2, MTR, FBXO4, LONP1, KIF14, IL15, PCM1,
MACROD1, GPT2, CCND2, POLD3, CYP2R1, ZC3H7B, QTGAL, NRG4, PAX6, IQSEC2, SUPT3H, ROCK1, KCTD15, HNRNPUL2, PRSS16, H2BC11, DSC3, STK10, HNRNPU, MECR, MRC2, SLC7A1, MPHOSPH9, AKTIP, HNRNPA2B1,
ROGDI, RRP15, SYP, FAM234B, ZNF442, GNAQ, DEPDC1, GLUL, TFR2, BCKDHB, UNC5B, NPRL3, R3HDM2, SLC2A8, TPR, NOTUM

Gene list: GSE131649 6 V 9 HEMIN HUMAN
Study: GSE131649
